IZUMO4
Homo sapiens, Harmonizome dataset LINCS L1000 CMAP CRISPR Knockout Consensus Signatures

IZUMO family member 4.  (NCBI Entrez Gene Database, 113177)

Link: https://ncbi.nlm.nih.gov/gene/113177
Set type: gene perturbation
Association: gene-gene associations by differential expression of gene A following perturbation of gene B
Measurement: gene expression by L1000 assay

Increased expression (250):
RRAGA, MSLN, MAP7, ARHGAP29, MTUS1, SYBU, IGFBP2, DEGS1, BGN, CLU, IRAK1, GNAI1, RGS5, PLXND1, EFNA1, TNFRSF10B, PTGS2, BCAT2, NVL, CP, MYOF, DHCR24, MYH10, MUC16, GAPDH,
DSP, UCP2, SLCO3A1, RAPGEF5, COL9A3, WT1, EIF6, CNPY3, ADGRF5, TNS3, INSR, ZBED2, KLK5, OXTR, DOCK9, PEG10, HSPA2, GAS6, OLFML2A, FIS1, GALNT14, TM9SF3, DNAJC12, AOPEP, AHNAK2,
PAEP, ODC1, HSPA1A, SH3BP4, PERP, CX3CR1, CD37, GALNT2, NOTCH2NLA, KANK1, APOD, CBS, PIP, PXDC1, RRAD, CAPN2, PKD1P1, HMG20B, PNN, TFAP2C, KRT18, ESR1, ARID1A, PLAAT3, ACKR3,
TACC2, IER5, PLAAT1, TCF7L1, ANKRD11, BRD2, PTPN3, TYMS, MAGEA4, IL6R, C5AR1, SLC22A1, NPIPA1, ASS1, SLC39A14, FN1, COL9A2, TM4SF1, MPDZ, ADCY9, RABEP2, SHTN1, SLC43A3, ACAT2, SF3B2,
PPL, CDC20, MYO1D, RUNX3, AMIGO2, KLK11, LRIG1, PDGFRL, RFTN1, GPR161, IGFBP1, SERPINA1, ASPN, NAV2, ATP6AP1, LIMCH1, KAZN, L1CAM, IGSF3, MAOB, SDC4, SHB, DLX2, AGAP1, OBSL1,
FNBP1, NBPF10, BMP2, HELLS, NUCLEOLIN, MAGEA1, HDLBP, TUFM, PTK2, PDGFC, COL18A1, CEBPB, IPO13, SQLE, DYNLL1, ITGA3, LAMA5, CYP2B6, PABPC4, STC2, HPCAL1, CCND3, MTCL2, LRRFIP1, POLG2,
ATRN, AQP1, RIPK4, CLGN, KHDRBS3, ANGPT2, TRIM28, XPO6, PIEZO2, ALOX15B, HOXD1, PON3, PDE10A, C3, ZYX, DUSP7, FBN2, AMDHD2, MEIS1, SORL1, JADE3, NPY1R, TNK2, PDLIM2, BHLHE41,
HOXC10, PDXDC1, SLC20A1, DNAJA3, FLII, NOAZFP, ANGPTL2, BTK, ST6GAL1, TIMP1, KLK10, GAB2, LDOC1, INHBB, CA12, PELI1, DYNC1H1, SLC24A3, ZNF512B, CACNA1D, HDGF, EHD3, TPPP3, NFIB, PIEZO1,
TBC1D16, SORBS3, NDE1, MAGEA12, SGCE, PXDN, ALDH8A1, MFAP5, TMCC1, MBL2, NID1, LSM5, BAG6, MGRN1, CBX1, CSRP2, AMOTL2, UGT2B28, CELSR1, SGK1, FTH1, VWF, KIAA0930, PPP1R14B, CD55,
EFHD1, NKX2-1, ENPEP, FUT1, LAMB2, IL11, DENND3, MYO5C, APOLD1, PCDH17, SETD5, WDR26, PRPF8, NCOR2, EIF4H, HTRA1, ST18, NCOA6, PRTN3, SART1, TMEM176B, ITSN2, TLN1, RRP12, HSPA4L

Decreased expression (250):
S100P, LTF, ATP6V1D, SSBP2, SRC, SPINK1, WASHC4, SRGN, CEACAM6, TCN1, MMP12, NFATC3, AKAP8, COG7, CXCL8, HPGD, TXNDC9, JCHAIN, OLFM4, CSRP3, CD52, HOPX, RGS4, DMBT1, GJA1,
CD59, FXYD3, IKBKE, HS2ST1, LCN2, S100A9, CCND2, MAL, CEACAM1, DPYD, CD48, PAK1, DUSP5, SELENOF, DDX60, CHEK2, SMAGP, SKIC8, PLPP3, IMPA1, ENC1, CAPZA2, TMEM126B, LYZ, GZMA,
CNN3, DNMT3A, S100A8, PRKCB, PLCB1, KRT13, PLBD1, CD2, POLB, PDP1, OASL, GALNT7, IFI16, LRRN3, PPP3CB, CA11, GPX2, GALNT12, WIF1, GTPBP8, CDH3, UGCG, PSCA, REG1A, HNMT,
HIGD1A, TSPAN6, CNN1, MAP2K6, ERAP2, GPM6B, SKAP2, DCK, MS4A1, CASP1, AKR1B10, POSTN, LRRC40, CNTN1, ZNF652, KRT19, IDO1, COMMD10, ID4, CCNB1, LTB, CYP1B1, IFI27, KRT5, GATM,
PTGES, PIP5K1B, TMEM106B, TRIB2, ANXA10, GBP1, PI3, MDFIC, ERAP1, ALDH1A3, SERPINF1, KLRB1, PHYH, IL2RB, CCL5, ACTG2, IFITM1, GGH, LXN, AK4, EDNRB, FABP5, LY6D, RBM3, BEX1,
ADH5, EXTL2, NEK7, PHF11, MYO1C, KRT20, FMO2, TSPAN31, CLCN3, GZMB, SLC15A2, RHOBTB3, SSX2IP, PLEK2, SELL, SNAP25, LMOD1, TFPI, DLGAP5, RANBP1, PPP2R3C, NR1D2, ACTA2, COXFA4, DUOX2,
NDUFS4, TMEM47, ALOX5, FGFR3, APOBEC3G, MAD2L1, SSR3, STAT4, BCL11A, SUB1, SLC25A24, PLA2G2A, PIGR, PPP1R12A, GOLT1B, RARRES2, CLCA4, SPRR3, CTSS, PENK, IFI35, DUSP2, APOL6, COMMD8, MEIS2,
CCK, CREB3L1, STEAP1, ARPC5, GSDMB, GCNT3, SPINK5, LPAR6, COX7A2L, AP3M2, ITGB3BP, ZFYVE16, FGF13, CCL4, SPTBN1, NMRK1, PRF1, FBLN1, KYAT3, MUC5AC, DEFA4, STX3, NDUFA6, TMEM165, NMD3,
MYBPC1, ZNF140, CHI3L1, LY96, TXNIP, IFIT2, GALNT1, MAT2B, PKIA, SNX3, ARFGAP3, PAQR3, CTSG, CYP11A1, TCL1B, BMI1, PTPRM, AIMP1, PXMP2, POLE2, NDN, MRPL48, TSPAN1, UQCRC2, ALG8,
SLAMF7, CSTA, SMAD5, TLK1, RASGRP1, RAC2, MGAM, LAIR2, DES, FXYD1, UBE2N, UGP2, MARCKSL1, CD247, CEP15, HBB, IFI44, RLIG1, TRAPPC3, ATP5MJ, FUT8, GPN1, CCR5, XYLT1, CXCR4
